ATP7B
Homo sapiens, Harmonizome dataset CM4AI KOLF21J CRISPRi Gene Perturbation Atlas

ATPase, Cu++ transporting, beta polypeptide. This gene is a member of the P-type cation transport ATPase family and encodes a protein with several membrane-spanning domains, an ATPase consensus sequence, a hinge domain, a phosphorylation site, and at least 2 putative copper-binding sites. This protein functions as a monomer, exporting copper out of the cells, such as the efflux of hepatic copper into the bile. Alternate transcriptional splice variants, encoding different isoforms with distinct cellular localizations, have been characterized. Mutations in this gene have been associated with Wilson disease (WD). [provided by RefSeq, Jul 2008] (NCBI Entrez Gene Database, 540)

Set type: gene perturbation
Association: gene-gene perturbation associations by differential expression of gene A following perturbation of gene B
Measurement: gene expression by RNA-seq

Increased expression (220):
PRSS53, VN1R1, MESP1, GPR26, SDSL, RNF113B, ADAM7, NPPC, KLHL6, MAEL, SCRT2, NAB1, CH25H, GJA4, RLBP1, SLC5A1, SLC9C2, CHTF8, ETV3L, LHX8, LEP, CORO6, ATP1A4, ADRB1, NUDT19,
SLC16A11, AKR1C2, SLC26A9, GPR52, VWA5B2, AIPL1, FAM167A, THEMIS, HIC1, ASB15, NECAB2, TRPV6, FABP1, KCNJ8, FHL5, GMFG, TRIM77, LRRC10B, LCN15, PECAM1, GPR20, RGPD3, MEIKIN, TYRP1, KIF2B,
AIFM3, MUC5B, LRRC53, VSTM2A, SLC25A41, TMEM151A, CDH5, CSRP3, TYW2, H2BC1, GIPC3, ZNF728, C3AR1, RAX2, PNLIPRP3, TMIGD1, HS1BP3, OR1C1, H1-6, LOC124901449, TMEM275, FAM240C, LRRC8C-DT, SMIM45, H3C3,
EZHIP, GARIN4, TERB1, CFAP20DC, FAM237B, TREX2, HTR3E, ZIC4, ULBP1, CKM, IRF5, OAS1, CAPN14, NDUFS2, P2RY2, WEE2, DMBX1, IL6, IL5, SYT15, HNF1A, TMEM119, SBSN, GSC, S100B,
SLC9A3, MYH13, TLR6, CFHR3, TBC1D28, CDR2L, AMIGO1, CERKL, MT2A, BTNL3, HMGCS2, SLC52A1, TDRD10, NIPAL4, DNAJB13, LRRIQ3, MAPK11, ABHD1, ECM1, PRND, TCF21, ANKRD62, KPNA5, CHRFAM7A, KRT16,
TRIM50, PCDHGA7, RGS4, CYP2D6, HMGB3, GPR149, KCNA2, IL25, LMX1B, LMX1A, TEX26, SYNGR4, LRRC9, PCDHGA2, IL40, PTPN22, SLC36A3, SPEF1, TMEM178B, FGA, ITGB2, ZC3H12D, SRD5A2, PRR15L, DUOXA1,
GHRH, C5orf46, ASCL3, NLRP6, SLC28A1, LRRC34, LPA, ARGFX, OR14A2, POU5F1, LBX2, LHB, TSSK1B, WFDC12, HIGD1C, ALOX15B, ACKR2, GH1, GPAT2, OR56A5, REV1, TRPM8, SULT1C4, PFKFB1, ZPLD1,
SGCG, PODN, YARS1, ELAPOR2, PRCD, GOPC, ITK, TTLL10, ZNF862, ZEB2, PEX5L, HNRNPA0, UQCC2, VAMP3, ZNF385C, PJA2, SSR4, NOX3, ABCG4, SYT14, FMN1, TIMM50, ZSWIM6, SLC4A4, STRIP2,
H2BC4, CYP3A5, GALNT18, MYO3B, NAA35, ACOXL, MEST, ME2, NCAM1, YIF1A, SKA3, RETREG2, CPE, CHAMP1, AP3D1, CAPN13, UCHL1, PIGV, TMEM68, USP2

Decreased expression (131):
SLC7A14, NYAP1, ADGRA2, MPZL2, TTLL9, CPZ, CYP26A1, PLEKHD1, PCDH20, SHROOM2, KIAA1755, ASB18, TMEM100, SFXN3, GPR22, THRSP, IGSF22, CLNK, TTLL2, EIF1, LKAAEAR1, FARSA, TXNDC16, THSD1, TPPP,
SPESP1, CD160, MUC6, CCDC92, PIWIL4, ZMYND8, ABHD15, BHLHE41, TBC1D3L, HTRA3, AANAT, CHPF2, FAM43A, CLDN1, AKAP14, SIX1, KNDC1, LOC390937, LIPA, ZNF436, PCDHA2, PCDHB14, ST6GALNAC2, ADAM20, FRMPD3,
MAP6, SMAD9, CHI3L2, HSCB, APBB1IP, ENTPD2, FAM209B, EDN3, ANKRD6, KCNF1, SLC6A11, IL21R, TMEM132B, ARHGEF37, RAD9B, EIF3CL, LRRC38, SOBP, OPTC, ADAP1, ACKR3, STRC, WDR70, KCTD13, ZNF497,
YRDC, THOC6, NINL, FAM3A, MRPS22, IFT74, APP-DT, GSTM3, PABPC1, ANAPC1, CSTF2, SLC29A3, RPS6KA2, SLC1A2, NHLH2, CLUL1, PCGF1, TCL1B, FHL1, DIPK2A, NOS2, DHX29, SENP2, PLAAT3, GCN1,
CRK, NAT1, CPNE5, GPR146, DCP1A, H1-5, TMLHE, AK3, STX5, DHX40, DEPDC5, MDM4, PLAG1, DPM1, CFAP144, UNC13A, ARHGAP30, NSMF, PTP4A3, SWI5, SIRT2, BAMBI, FSTL1, ACTN3, UCKL1,
FNDC10, MATN2, IRF4, DCK, DEUP1, ZNF707
